Thioguanine-24 mg/kg in Corn Oil-Rat-Kidney-3d
Rattus norvegicus, Enrichr library DrugMatrix

Set type: genes differentially expressed in rat or human cells and tissues after a compound
Resource: https://ntp.niehs.nih.gov/drugmatrix/

Up-regulated or higher (301):
Abtb2, Acaa2, Ackr3, Acp5, Acsf3, Acsm2, Acta2, Agxt2, Ahcy, Akr1b1, Akr1b15, Akr7a3, Alad, Anp32a, Apcs, Arf5, Arhgap27, Arl15, Atp1b1, Atp5mc2, Atp6v0e2, Atp6v1h, Baat, Babam2, Bach1,
Bckdhb, Bpgm, Bri3, Bzw1, Canx, Capn15, Cbs, Ccn2, Ccng1, Ccni, Cdc50a, Cdh1, Cenatac, Chchd4, Chd1l, Chpt1, Chst10, Churc1, Cisd1, Clcnka, Cldn7, Clta, Cnot2, Col18a1, Comt,
Cops4, Cops9, Cox18, Cox5a, Cpeb4, Creg1, Cryab, Csad, Cstb, Ctsd, Ctsf, Ctsh, Ctsl, Cyp1a1, Cyp4a8, Cyp4b1, Dab2ip, Defb1, Degs1, Dio1, Dlat, Dmgdh, Dpp4, Dpp7, Dus1l,
Dync1li2, Echs1, Eci3, Egf, Eif4a1, Eif4g2, Eif5, Emc3, Epcam, Eps8, Ermp1, Espn, Etnk1, Ezr, Fam120a, Farsb, Fbp1, Fcho2, Fhl1, Fibp, Fkbp5, Fmo1, Folr1, Furin, G3bp2,
G6pc1, Gamt, Gatad1, Gatm, Gbe1, Gc, Gclm, Ghdc, Gldc, Glod5, Gnb1, Gnptg, Gpha2, Gphn, Gpx3, Gsta2, Gstm1, Gstp1, Hbp1, Hdac6, Higd2a, Hmgb1, Hnrnpa1, Hpn, Hrg,
Iah1, Ibsp, Idh3g, Immt, Inmt, Ip6k1, Irf2bpl, Itgb1, Itm2c, Jtb, Kdelr1, Khk, Klc1, Klf9, Pnp, Kmt2b, Lage3, Litaf, LOC685548, LOC690109, Macrod1, Macroh2a1, Map2k5, Mapk6, Mat2b,
Mettl3, Mif, Minpp1, Mpst, Mrpl18, Mrpl28, Mrpl46, Mrps5, Mrps7, Myh9, Nap1l4, Ncbp1, Nedd4l, Nherf1, Nit1, Nlgn2, Nlrp6, Nr0b2, Nudt21, Nup35, Os9, Ovca2, Pabir1, Papolb, Pbld1,
Pcca, Pck1, Pdcd6ip, Pdk2, Pecr, Perp, Pex11a, Pgap6, Pklr, Plcg1, Plekhb2, Pmpca, Pnpla2, Pole4, Popdc2, Prodh2, Prps1, Prpsap2, Psmc2, Psmd12, Psmd2, Psmd4, Pts, Puf60, Purb,
Pxmp2, Pxmp4, Rab11a, Rab11b, Rab11fip5, Rab2b, Rab5a, Rbpms, Rdh16, Retsat, Rfwd3, Rhoa, Rnf19a, Rnps1, Rpl29, Rpl6, Rps15, Rps3a, Rps8, Rragd, Rrp7a, RT1-DMb, Rtl8a, S100a1, S100a4,
Sccpdh, Selenop, Selenow, Sephs1, Septin2, Septin4, Sesn1, Sgta, Slc19a1, Slc22a12, Slc22a2, Slc22a5, Slc25a10, Slc25a36, Slc27a2, Slc29a3, Slc2a2, Slc2a5, Slc35b4, Slc35e3, Slc37a4, Slc38a2, Slc49a4, Slc6a13, Slc6a8,
Slc7a7, Slco1a1, Smad5, Smco4, Smim7, Smpd1, Smtn, Snapin, Snx5, Sox18, Spp1, Spp2, Sptbn1, Stmn1, Suclg1, Sugp2, Sult1a1, Swi5, Sypl1, Tff3, Tln2, Tm9sf1, Tmed10, Tmed2, Tmem248,
Tmem252, Tmem50a, Tmem50b, Tnfrsf12a, Tpcn1, Trir, Tspan8, Tst, Txndc12, Ube2b, UGT1A6, Umod, Upb1, Uqcrh, Use1, Uso1, Usp2, Vps25, Vps51, Wbp2, Wdr1, Wdr12, Wsb2, Xylb, Zfc3h1,
Zfp354a

Down-regulated or lower (299):
Abcf2, Acaa1b, Acadl, Acat1, Actr10, Acy1, Adprs, Afg3l2, Akr1a1, Alas2, Aldh6a1, Anapc11, Ankmy2, Ankrd13c, Apoe, Apoo, Arl1, Arl2bp, Atf3, Atp5f1a, Atp5f1c, Atp5f1d, Atp5mc1, Atp5mc3, Atp5po,
Atp6v0b, Atp6v1f, Banf1, Baz1b, Bex3, Bkgd, Bmal1, Bnip3l, Bola3, Btbd1, Btg2, C13h1orf115, C18h18orf32, C1qbp, C20h6orf136, C5h1orf174, Calm3, Card19, Ccdc47, Ccl2, Ccl6, Cd74, Cdc42, Chchd3, Chd4,
Chmp5, Ciao2a, Clp1, Clpx, Cltrn, Cmbl, Cmpk1, Cndp1, Col4a1, Col4a5, Col6a1, Commd8, Cox7a2l, Cox7b, Crym, Ctdsp1, Cth, Cul3, Cwc27, Cx3cl1, Cxcl12, Cxxc5, Cyb5a, Dao, Dcn,
Dcxr, Ddc, Ddx27, Dnaaf9, Dnpep, Dusp7, Dynll1, Echdc2, Eef1b2, Emc2, Erlin1, Esd, Fahd1, Fahd2a, Fam32a, Fbln5, Fbxw5, Fcf1, Fh, Fmc1, Fos, Fth1, Fuom, Fxyd2, G0s2,
Gadd45a, Gal, Gchfr, Gdi2, Gem, Glul, Gprc5c, Grhpr, Grpel1, Gspt1, Gstt3, Hadh, Hao2, Hbs1l, Hmga2, Hmgn1, Hnrnpm, Hsbp1, Hspe1, Id3, Igfbp5, Ing4, Ipo7, Irf1, Itpa,
Jun, Kcna2, Kdelr2, Kgd4, Klk1b3, Krt7, Lactb2, Larp4b, LOC100910973, Lrp2, Lsm14a, Ltbp4, Maf1, Manba, Mapt, Marcks, Mccc1, Mcee, Mcrip2, Mdh1, Mecom, Mesd, Mgst1, Micos10, Mpc1,
Mrpl15, Mrpl17, Mrpl30, Mrpl42, Mrpl53, Mrps12, Mrps23, Mrps25, Mrps35, Mtch2, Mtx2, Ndufa5, Ndufb5, Ndufb8, Ndufs2, Nedd4, Nedd8, Nfe2l2, Nfib, Nid2, Nipsnap1, Nme2, Nr1h4, Nrep, Nudt16l1,
Osgin1, Pacc1, Papss1, Park7, Pcbp1, Pccb, Pebp1, Pgam1, Pgk1, Phb2, Pkig, Plac8, Plbd2, Plpbp, Plpp2, Plpp3, Pnrc1, Ppa1, Ppif, Ppp1r1a, Ppp2ca, Prdx1, Prlr, Prph, Psat1,
Psmc1, Psme4, Psph, Ptpn11, Pyroxd2, Rab5if, RBMXRT, Rbpms2, Rere, RGD1561181, RGD1563521, RGD1564906, RGD1565157, Rheb, Rhoc, Rhot1, Rida, Rnf10, Rpl12, Rpl23, Rpl39, Rps19, Rps20, Rps6, RT1-Da,
Rwdd4, Sdcbp, Sdhb, Sdhd, Selenof, Serp1, Sf3b2, Sft2d1, Skap2, Slc16a1, Slc25a25, Slc25a30, Slc4a4, Slc6a18, Smagp, Snrnp27, Snrpb, Sod1, Sparc, Sptlc1, Srsf5, Ssr2, St3gal6, Stip1, Stt3b,
Sub1, Sumo3, Tagln, Tardbp, Tbca, Tfrc, Thap4, Thnsl2, Timm10, Tm9sf2, Tmem134, Tmem147, Tmem176a, Tmem183a, Tmem204, Tmem97, Tmlhe, Tnc, Tnfsf12, Tnfsf13, Tns1, Top1, Tram1, Trex1, Trim28,
Trim35, Tspan3, Tubb4b, Tubb5, Txn1, Txnip, Tyrobp, Ube2j2, Ugdh, Uhrf2, Uqcrc2, Usp5, Vdac2, Vdac3, Vegfa, Washc3, Wfdc2, Ybx3, Yipf1, Ywhah, Zfand6, Zfp36l1, Zfp36l2, Zfx
